# CRCGN009_HEPG2_24H:D24

Organism: Homo sapiens
Source: Harmonizome dataset Carcinogenome Chemical Perturbation Carcinogenicity Signatures
Set type: small molecule perturbation
Association: gene-small molecule perturbation associations by differential expression of gene following small molecule perturbation
Measurement: gene expression by L1000 assay

tris(1-chloro-2-propanyl) phosphate 1.25 um perturbation at 24 h in HEPG2 (Carcinogenome)

Increased expression (19):
- H2BC12 (H2B clustered histone 12)
- HERC6 (HECT and RLD domain containing E3 ubiquitin protein ligase family member 6)
- ABCC5 (ATP binding cassette subfamily C member 5)
- NR3C1 (nuclear receptor subfamily 3 group C member 1)
- SNAP25 (synaptosome associated protein 25)
- HOXA10 (homeobox A10)
- MAPKAPK5 (MAPK activated protein kinase 5)
- DIPK1A (divergent protein kinase domain 1A)
- VAV3 (vav guanine nucleotide exchange factor 3)
- TIPARP (TCDD inducible poly(ADP-ribose) polymerase)
- HLA-DRA (major histocompatibility complex, class II, DR alpha)
- VGLL4 (vestigial like family member 4)
- NUDT9 (nudix hydrolase 9)
- KIF20A (kinesin family member 20A)
- FPGS (folylpolyglutamate synthase)
- TIAM1 (TIAM Rac1 associated GEF 1)
- ZNF589 (zinc finger protein 589)
- NLRP2B (NLR family pyrin domain containing 2B)
- JADE2 (jade family PHD finger 2)

Decreased expression (24):
- TRIB3 (tribbles pseudokinase 3)
- TARBP1 (tRNA guanosine 2 -O-methyltransferase TARBP1)
- DSG2 (desmoglein 2)
- PCNA (proliferating cell nuclear antigen)
- CCNB2 (cyclin B2)
- SLC7A5 (solute carrier family 7 member 5)
- DHRS7 (dehydrogenase/reductase 7)
- IARS2 (isoleucyl-tRNA synthetase 2, mitochondrial)
- CNDP2 (carnosine dipeptidase 2)
- VAT1 (vesicle amine transport 1)
- ADI1 (acireductone dioxygenase 1)
- LDHD (lactate dehydrogenase D)
- ZNF586 (zinc finger protein 586)
- PKIG (cAMP-dependent protein kinase inhibitor gamma)
- CCNB1 (cyclin B1)
- UBE3C (ubiquitin protein ligase E3C)
- ZMIZ1 (zinc finger MIZ-type containing 1)
- CASP7 (caspase 7)
- DCK (deoxycytidine kinase)
- DDIT4 (DNA damage inducible transcript 4)
- SUPV3L1 (Suv3 like RNA helicase)
- ITGB1BP1 (integrin subunit beta 1 binding protein 1)
- NRIP1 (nuclear receptor interacting protein 1)
- CRELD2 (CRELD disulfide isomerase 2)
